Organism: Homo sapiens
Source: Enrichr library LINCS L1000 Chem Pert
Set type: genes differentially expressed after treatment with a drug or compound
Resource: https://clue.io/

Up-regulated or higher (50):
- EDNRA (endothelin receptor type A)
- BEX1 (brain expressed X-linked 1)
- RHOB (ras homolog family member B)
- RAP1GAP (RAP1 GTPase activating protein)
- VSNL1 (visinin like 1)
- CCN2 (cellular communication network factor 2)
- CADM1 (cell adhesion molecule 1)
- TFF1 (trefoil factor 1)
- CPE (carboxypeptidase E)
- ECM1 (extracellular matrix protein 1)
- NOSIP (nitric oxide synthase interacting protein)
- CD24 (CD24 molecule)
- GPRC5B (G protein-coupled receptor class C group 5 member B)
- NME4 (NME/NM23 nucleoside diphosphate kinase 4)
- ABCG2 (ATP binding cassette subfamily G member 2 (JR blood group))
- ATP8A2 (ATPase phospholipid transporting 8A2)
- MFAP5 (microfibril associated protein 5)
- CYP1B1 (cytochrome P450 family 1 subfamily B member 1)
- PDLIM5 (PDZ and LIM domain 5)
- TNFSF10 (TNF superfamily member 10)
- CACNB2 (calcium voltage-gated channel auxiliary subunit beta 2)
- ARHGEF3 (Rho guanine nucleotide exchange factor 3)
- SLPI (secretory leukocyte peptidase inhibitor)
- VCAN (versican)
- IER3 (immediate early response 3)
- APOD (apolipoprotein D)
- TSPAN7 (tetraspanin 7)
- QPRT (quinolinate phosphoribosyltransferase)
- ITGB5 (integrin subunit beta 5)
- KCNK3 (potassium two pore domain channel subfamily K member 3)
- DNAJC6 (DnaJ heat shock protein family (Hsp40) member C6)
- CSGALNACT1 (chondroitin sulfate N-acetylgalactosaminyltransferase 1)
- DUSP4 (dual specificity phosphatase 4)
- ITPR1 (inositol 1,4,5-trisphosphate receptor type 1)
- NPY (neuropeptide Y)
- SH3BP5 (SH3 domain binding protein 5)
- SLC5A6 (solute carrier family 5 member 6)
- IRS2 (insulin receptor substrate 2)
- SERPINI1 (serpin family I member 1)
- EFNB2 (ephrin B2)
- SPRY1 (sprouty RTK signaling antagonist 1)
- CLGN (calmegin)
- PECAM1 (platelet and endothelial cell adhesion molecule 1)
- XIST (X inactive specific transcript)
- BSG (basigin (Ok blood group))
- DIPK1A (divergent protein kinase domain 1A)
- LGALS3BP (galectin 3 binding protein)
- DDR1 (discoidin domain receptor tyrosine kinase 1)
- IGFBP3 (insulin like growth factor binding protein 3)
- SNAP25 (synaptosome associated protein 25)

Down-regulated or lower (31):
DMTF1, CGRRF1, KDM5D, F2RL1, TRBC1, ADM, DDC, CDC42, GCH1, AUTS2, SPARC, SDC2, IL7R, EHD1, IGHM, KRT15, PRR7, SLC4A4, CNPY3, GLI2, KANK1, COMMD8, PTX3, RAB25, KRT23,
HSD17B2, DDX3Y, RPS4Y1, SPINK1, MME, SERPINB5

Set: LJP007 MCF7 24H-dasatinib-1.11
